CPC015 A549 24H-epirubicin hydrochloride-10.0
Homo sapiens, Enrichr library LINCS L1000 Chem Pert

Set type: genes differentially expressed after treatment with a drug or compound
Resource: https://clue.io/

Up-regulated or higher (144):
AAGAB ABCA5 ACKR4 ACYP2 AICDA ALDOC ALPK1 ANK1 ANKMY1 ANXA9 APOE ARMH3 ASB4 ATG9A ATP2B2 ATP2B3 ATP6V0A1 ATXN2L BAP1 BCAN BCL6 BCL7C BLNK BLOC1S1 BMP3
BNIP3L C2orf68 C6orf62 CA3 CA4 CALU CAMK2G CARD8 CASC3 CAV2 CCHCR1 CCN2 CCNA1 CCNA2 CCND2 CD3G CD4 CD80 CDC40 CEP164 CLASP2 CLCN4 CLEC4A CNOT1 CNPPD1
CRYBB2P1 CSPG4 CYP2A7 DCAF7 DCLK1 DDIT4 DDX31 DHRS9 DNAJC7 DOCK6 DPT DUSP7 DXO DYRK1B DYRK2 EFR3B EIF3B ELP4 ENTPD4 EPHB2 EPRS1 ESR1 FBXO24 FN1 FRS2
GDF10 GET3 GMPPA GNAZ GNL3L GOLGA1 GUCY1B1 GUCY1B2 HCG4B HEBP1 HERC6 HESX1 HEXB HLA-DRA HRC HRH3 HRH4 HSPA13 HTR5A ICAM3 IFT122 IGKC IL16 IL21R KBTBD2
KHSRP KIF18B KLF9 LIG3 LMO4 LOC100508797 MAP7D1 MAPRE3 MSX1 MTERF3 NEU2 NFKBIA NOP14-AS1 NOX4 NPRL3 NR0B1 NR0B2 NRF1 NTRK2 NUP214 NVL NXT1 OR10J1 OXSM PAGR1
PLEKHM1 PPP1R17 PPP2R5D QKI RAC2 SLC35B1 SND1-IT1 STIMATE TAX1BP1 TBC1D9B TMEM186 TNFRSF11B TP53BP1 TRMT5 TWF2 VAMP2 ZNF287 ZNF329 ZNF646

Down-regulated or lower (88):
DCAF6, BMAL1, GRB14, IER3IP1, CD81, NPC1, CASKIN2, EPS8L2, EMX1, CEP85, ERGIC3, CCR4, STAT5B, CALM3, IDS, HGF, ANKRD12, TRAPPC3, CLTCL1, ASCC3, ABHD2, PCLAF, ACSL5, HGD, MACF1,
CAMSAP1, COBLL1, HBB, IRF5, API5, CYP1A1, CETN3, CENPE, ETF1, APEH, ANGPT2, PIGB, HDGFL3, REEP4, COASY, COPS8, GAR1, STX4, TNIP1, C1QB, IDH2, CHL1, PMAIP1, CAMSAP2, DDR1,
ST6GALNAC2, ARID5A, STXBP2, SOX11, PRR15L, NPEPL1, ITSN1, WDTC1, DFFB, LAGE3, THAP11, NRIP3, CLN3, CRYBB1, CARMIL1, MAIP1, CNOT3, SOCS2, IGF2BP2, EP300, ASCL1, CNOT8, GNG5, IPO9, MRGBP,
CACNB1, CDHR1, TMCO1, SYNRG, CALR, CSNK1G1, SMYD3, LMF2, DVL1, KCNQ2, NRG1, BNC2, PPP1R13B
